CPC016 SKB 24H-linolenic acid (18:3 n-3)-10.0
Homo sapiens, Enrichr library LINCS L1000 Chem Pert

Set type: genes differentially expressed after treatment with a drug or compound
Resource: https://clue.io/

Up-regulated or higher (33):
- AKIRIN2-AS1
- ART3 (ADP-ribosyltransferase 3 (inactive))
- ASMTL (acetylserotonin O-methyltransferase like)
- ATP2A3 (ATPase sarcoplasmic/endoplasmic reticulum Ca2+ transporting 3)
- C1QA (complement C1q A chain)
- CCDC7 (coiled-coil domain containing 7)
- CDH3 (cadherin 3)
- DNAJC15 (DnaJ heat shock protein family (Hsp40) member C15)
- FMR1 (fragile X messenger ribonucleoprotein 1)
- GAS2 (growth arrest specific 2)
- HACL2 (2-hydroxyacyl-CoA lyase 2)
- HMGA2 (high mobility group AT-hook 2)
- HTR5A (5-hydroxytryptamine receptor 5A)
- IFNA10 (interferon alpha 10)
- IGHM (immunoglobulin heavy constant mu)
- ITGA4 (integrin subunit alpha 4)
- ITGBL1 (integrin subunit beta like 1)
- KAT6A (lysine acetyltransferase 6A)
- LGALS8 (galectin 8)
- LIPA (lipase A, lysosomal acid type)
- MVB12B (multivesicular body subunit 12B)
- NFIB (nuclear factor I B)
- NQO2 (N-ribosyldihydronicotinamide:quinone dehydrogenase 2)
- NRXN2 (neurexin 2)
- PLSCR2 (phospholipid scramblase 2)
- RASA1 (RAS p21 protein activator 1)
- SLC29A1 (solute carrier family 29 member 1 (Augustine blood group))
- SNAPC3 (small nuclear RNA activating complex polypeptide 3)
- STUM (stum, mechanosensory transduction mediator homolog)
- VAV3 (vav guanine nucleotide exchange factor 3)
- ZNF821 (zinc finger protein 821)
- ZNF83 (zinc finger protein 83)
- ZNF862 (zinc finger protein 862)

Down-regulated or lower (68):
- EZH1 (enhancer of zeste 1 polycomb repressive complex 2 subunit)
- IFNA2 (interferon alpha 2)
- GLP2R (glucagon like peptide 2 receptor)
- DCAF13 (DDB1 and CUL4 associated factor 13)
- ASMT (acetylserotonin O-methyltransferase)
- CYP2A6 (cytochrome P450 family 2 subfamily A member 6)
- GRN (granulin precursor)
- ADM (adrenomedullin)
- ANK2 (ankyrin 2)
- BRD4 (bromodomain containing 4)
- DBH (dopamine beta-hydroxylase)
- RTCB (RNA 2',3'-cyclic phosphate and 5'-OH ligase)
- BLVRA (biliverdin reductase A)
- TSEN2 (tRNA splicing endonuclease subunit 2)
- C6orf47 (chromosome 6 open reading frame 47)
- ACTG1 (actin gamma 1)
- AGPAT1 (1-acylglycerol-3-phosphate O-acyltransferase 1)
- ANXA11 (annexin A11)
- ABR (ABR activator of RhoGEF and GTPase)
- ADRB2 (adrenoceptor beta 2)
- NOTCH1 (notch receptor 1)
- DNAJC4 (DnaJ heat shock protein family (Hsp40) member C4)
- CCDC81 (coiled-coil domain containing 81)
- DNAH17 (dynein axonemal heavy chain 17)
- ATP6V0C (ATPase H+ transporting V0 subunit c)
- RAI14 (retinoic acid induced 14)
- CDC27 (cell division cycle 27)
- CYP4F8 (cytochrome P450 family 4 subfamily F member 8)
- DSCR4 (Down syndrome critical region 4)
- BCR (BCR activator of RhoGEF and GTPase)
- RBMS2 (RNA binding motif single stranded interacting protein 2)
- CTTN (cortactin)
- RAD9A (RAD9 checkpoint clamp component A)
- E2F4 (E2F transcription factor 4)
- DNAJC12 (DnaJ heat shock protein family (Hsp40) member C12)
- BCLAF1 (BCL2 associated transcription factor 1)
- FOXG1 (forkhead box G1)
- DMP1 (dentin matrix acidic phosphoprotein 1)
- MRPS16 (mitochondrial ribosomal protein S16)
- CSF2RA (colony stimulating factor 2 receptor subunit alpha)
- DTX3 (deltex E3 ubiquitin ligase 3)
- CACNB1 (calcium voltage-gated channel auxiliary subunit beta 1)
- COG7 (component of oligomeric golgi complex 7)
- DOCK6 (dedicator of cytokinesis 6)
- DHRS2 (dehydrogenase/reductase 2)
- PSIP1 (PC4 and SRSF1 interacting protein 1)
- NUP188 (nucleoporin 188)
- DCAF15 (DDB1 and CUL4 associated factor 15)
- GOLGB1 (golgin B1)
- MNAT1 (MNAT1 component of CDK activating kinase)
- PROM1 (prominin 1)
- PUM2 (pumilio RNA binding family member 2)
- SUGCT (succinyl-CoA:glutarate-CoA transferase)
- ACOX3 (acyl-CoA oxidase 3, pristanoyl)
- ACYP2 (acylphosphatase 2)
- CHD7 (chromodomain helicase DNA binding protein 7)
- FUBP1 (far upstream element binding protein 1)
- CGREF1 (cell growth regulator with EF-hand domain 1)
- MTCL1 (microtubule crosslinking factor 1)
- CREB1 (cAMP responsive element binding protein 1)
- B3GALT4 (beta-1,3-galactosyltransferase 4)
- PIN1 (peptidylprolyl cis/trans isomerase, NIMA-interacting 1)
- ELAVL1 (ELAV like RNA binding protein 1)
- MAPKAPK5 (MAPK activated protein kinase 5)
- TPD52L2 (TPD52 like 2)
- CASP1 (caspase 1)
- YJU2 (YJU2 splicing factor homolog)
- GBE1 (1,4-alpha-glucan branching enzyme 1)
